quercetin-4264
Homo sapiens, Harmonizome dataset CMAP Signatures of Differentially Expressed Genes for Small Molecules

Set type: small molecule perturbation
Association: gene-small molecule associations by differential expression of gene following small molecule perturbation
Measurement: gene expression by microarray

Increased expression (98):
- ACOXL (acyl-CoA oxidase like)
- ANGPT2 (angiopoietin 2)
- ARHGAP25 (Rho GTPase activating protein 25)
- ARTN (artemin)
- ASCL1 (achaete-scute family bHLH transcription factor 1)
- ATP10A (ATPase phospholipid transporting 10A (putative))
- BATF (basic leucine zipper ATF-like transcription factor)
- BPY2 (basic charge Y-linked 2)
- CACNG5 (calcium voltage-gated channel auxiliary subunit gamma 5)
- CDHR5 (cadherin related family member 5)
- CEACAM7 (CEA cell adhesion molecule 7)
- COL14A1 (collagen type XIV alpha 1 chain)
- CPT1A (carnitine palmitoyltransferase 1A)
- CRB1 (crumbs cell polarity complex component 1)
- CRH (corticotropin releasing hormone)
- CSHL1 (chorionic somatomammotropin hormone like 1)
- CYSLTR1 (cysteinyl leukotriene receptor 1)
- DDN (dendrin)
- DENND1C (DENN domain containing 1C)
- EBF2 (EBF transcription factor 2)
- ELN (elastin)
- ELOA2 (elongin A2)
- FAM30A (family with sequence similarity 30 member A)
- FGF6 (fibroblast growth factor 6)
- FGFR2 (fibroblast growth factor receptor 2)
- GFOD3P (Gfo/Idh/MocA-like oxidoreductase domain containing 3, pseudogene)
- GRM8 (glutamate metabotropic receptor 8)
- GUCA2A (guanylate cyclase activator 2A)
- GZMK (granzyme K)
- HNMT (histamine N-methyltransferase)
- HPSE2 (heparanase 2 (inactive))
- HTR3A (5-hydroxytryptamine receptor 3A)
- ICA1 (islet cell autoantigen 1)
- ICOSLG (inducible T cell costimulator ligand)
- IKZF1 (IKAROS family zinc finger 1)
- INHBA (inhibin subunit beta A)
- KCND3 (potassium voltage-gated channel subfamily D member 3)
- KCNE2 (potassium voltage-gated channel subfamily E regulatory subunit 2)
- KCNJ5 (potassium inwardly rectifying channel subfamily J member 5)
- KERA (keratocan)
- KHDRBS2 (KH RNA binding domain containing, signal transduction associated 2)
- KIF1C (kinesin family member 1C)
- KLHDC8A (kelch domain containing 8A)
- KRT14 (keratin 14)
- KRTAP5-9 (keratin associated protein 5-9)
- LAMB4 (laminin subunit beta 4)
- LDB3 (LIM domain binding 3)
- LRTM1 (leucine rich repeat transmembrane protein 1)
- LYZ (lysozyme)
- MADCAM1 (mucosal vascular addressin cell adhesion molecule 1)
- MED16 (mediator complex subunit 16)
- MNMIP1 (manchette microtubule inner protein 1)
- NAG18
- NEK9 (NIMA related kinase 9)
- NFIB (nuclear factor I B)
- NPR1 (natriuretic peptide receptor 1)
- NR5A2 (nuclear receptor subfamily 5 group A member 2)
- NRAP (nebulin related anchoring protein)
- NRG1 (neuregulin 1)
- PADI4 (peptidyl arginine deiminase 4)
- PCDHGB6 (protocadherin gamma subfamily B, 6)
- PKD2L2 (polycystin 2 like 2, transient receptor potential cation channel)
- PLVAP (plasmalemma vesicle associated protein)
- PLXDC1 (plexin domain containing 1)
- PRDM9 (PR/SET domain 9)
- PTEN (phosphatase and tensin homolog)
- RAB11B (RAB11B, member RAS oncogene family)
- RAB2A (RAB2A, member RAS oncogene family)
- RABEP1 (rabaptin, RAB GTPase binding effector protein 1)
- RASGRP2 (RAS guanyl releasing protein 2)
- RGS12 (regulator of G protein signaling 12)
- RGS5 (regulator of G protein signaling 5)
- RPS4Y1 (ribosomal protein S4 Y-linked 1)
- SCN2B (sodium voltage-gated channel beta subunit 2)
- SLC6A16 (solute carrier family 6 member 16)
- SLCO2A1 (solute carrier organic anion transporter family member 2A1)
- SMC1A (structural maintenance of chromosomes 1A)
- SNCA (synuclein alpha)
- SOX5 (SRY-box transcription factor 5)
- SPART (spartin)
- SPRR2B (small proline rich protein 2B)
- SRPK3 (SRSF protein kinase 3)
- SSX1 (SSX family member 1)
- ST8SIA1 (ST8 alpha-N-acetyl-neuraminide alpha-2,8-sialyltransferase 1)
- SULF1 (sulfatase 1)
- SYK (spleen associated tyrosine kinase)
- THPO (thrombopoietin)
- TLK1 (tousled like kinase 1)
- TMEM212 (transmembrane protein 212)
- TP53I11 (tumor protein p53 inducible protein 11)
- TRO (trophinin)
- VNN1 (vanin 1)
- VPS16 (VPS16 core subunit of CORVET and HOPS complexes)
- XRCC4 (X-ray repair cross complementing 4)
- XYLB (xylulokinase)
- ZC3H13 (zinc finger CCCH-type containing 13)
- ZMYND8 (zinc finger MYND-type containing 8)
- ZNF484 (zinc finger protein 484)

Decreased expression (99):
HOXB2 KCNMB4 GMPR CHRDL1 H2AC15 B3GALT4 DDX31 ELSPBP1 CADPS2 PRKAA2 ERF AIM2 EXD3 ITPKA PHEX ARHGAP45 PDE8B CATSPERZ TONSL DMBT1 HOXA1 ACADS PGM5 ZNF33B PCDHGB5
PRELID3A CLDN14 LRRC37A4P PTGER2 IRAK4 TUBA4B TSPAN8 RPH3AL SLC9A8 CFAP69 ZNF41 CYTH3 ALOX12P2 SLC3A1 NDE1 LLPH GNA14 C22orf46P TUBA3C GPRIN2 GABRR2 CNPY4 EGOT LINC00260 DIPK1A
PPP4R3B TESK2 OR10H1 IPPK ALDH1L1 KLRG1 LENEP SLC22A4 ENTPD7 ZNF552 PRKAR2B SYCP2 OTUB2 SLC16A4 TRIM25 AGO4 MBTPS2 BBC3 PALMD CYBRD1 IL17RA CUZD1 H4C3 PAIP2B TAOK3
KIF13A ZNF492 MYO1E DAPP1 SLC18A2 EFNA3 HSF2BP IFT70A SMPD2 TMEM40 RNF122 GLI3 ZFP30 METTL16 THRAP3 ST3GAL5 DOLK CTSF SAYSD1 MUC3A HOXC5 CRMP1 H4C4 S1PR1
